CPC016 A549 24H-lfm-a13-10.0
Homo sapiens, Enrichr library LINCS L1000 Chem Pert

Set type: genes differentially expressed after treatment with a drug or compound
Resource: https://clue.io/

Up-regulated or higher (65):
AAGAB, ACOT9, AKR1C1, ARHGAP26, ARHGEF4, ASB4, ATP6V0B, B3GNT1, CD36, CDC5L, CIZ1, DBH, DENND2D, DPT, DR1, EGFR, EIF2B3, ERLIN1, FPGS, GUF1, HACL2, HNRNPDL, HTR3A, IFNA2, IGFBP6,
INF2, ISL1, ISYNA1, KDM4A, NEMP1, ORAI2, PAM16, PARM1, PDE4DIP, PHKB, POLR1HASP, PXN, RAB11FIP2, SIGLEC8, SPICE1, SSBP2, TDRD3, TG, TGFB2, TRIO, WWC2, YME1L1, ZNF512B, ZNF787, ZNF79,
ZNF839, ZNF84, ZNF93, ZNHIT1, ZNHIT2, ZNHIT3, ZNHIT6, ZNRF4, ZP2, ZPBP, ZRSR2, ZSCAN12, ZSCAN16, ZYX, ZZEF1

Down-regulated or lower (84):
AAK1, ABCC5, ABCG1, ADAMTS7, ADAP1, ADGRE5, ALDH9A1, ALDOA, ANKRD10, APEH, AQP7, ASB8, ASF1A, ATF4, ATN1, BATF, BAX, BDH2, BRINP3, BTD, CALM1, CBFA2T2, CBLB, CCL17, CCL5,
CDC42EP4, CDT1, CFAP68, CHP2, CLEC1B, CNOT6, COL4A3, COMMD8, COPS8, CRCT1, CRHR2, CRIPT, CRYGC, CTNNAL1, CUL4B, CYLD, DBP, DHFR, DICER1, DNPH1, DNTTIP2, DPM2, DPY19L2P2, DRD1, EAF2,
EZR, FAM120A, FYN, GMFB, GMNN, GNAS, GRK3, HNRNPH2, IFI44L, IGHM, IL17RC, IL21R, IL27RA, ITCH, KANSL1L, KIF5C, KNOP1, KYAT3, LINC00574, NALF2, NRXN2, POLD4, POU4F2, PPIE, PWP1,
STK38, STX1A, SYNRG, TADA3, TIMM9, TLE1, TMEM109, ZNF821, ZNF83
